Organism: Homo sapiens
Source: Harmonizome dataset CM4AI KOLF21J CRISPRi Gene Perturbation Atlas
Set type: gene perturbation
Association: gene-gene perturbation associations by differential expression of gene A following perturbation of gene B
Measurement: gene expression by RNA-seq

Increased expression (281):
TAS2R5 ADAMTS9 SCGN GPR52 TMEM176A NXPH4 TRIM10 FGL2 HES7 SERPINE3 RIMBP2 TM4SF20 VTN SLC6A4 WEE2 XPNPEP2 CCKAR ABCC9 CD96 LILRA6 ALB TNFRSF13B TXLNB ARID3C PARP3
PEAR1 SKOR2 GALR2 CSNK2A3 THEMIS FAM9C FAM161B PCDHGA12 IL23R SNAI2 SOST CD3D PITX2 PTK6 HBZ PAX8 SLC16A8 ASB10 SLC23A3 BRINP2 BRINP3 GLRA3 SPNS2 PARP10 TTLL8
NPIPA8 ANKRD30B SPMIP10 RTRAF H2BC1 GNGT2 SPATS1 CD300LF TRPC7 RHCG DNAAF1 C9orf43 PROC TMEM40 CCDC9B CPHXL2 SPMIP9 LINC02798 CFAP97D2 MDFIC2 EZHIP H2BW2 GARIN4 GARIN3 CFAP97D1
VXN MINAR2 SAG FOXC2 BARHL1 PRRT4 HAPLN2 SPATA31G1 NPIPB9 TMEM235 CD79A IL31RA AP2M1 VSX2 OR5H2 C1QTNF7 OR2L2 TTR GPR37L1 ARMCX5-GPRASP2 ARL14EPL HNF1B ARHGAP15 UTS2 CCR8
CCR3 GJD2 PRR18 SPDYE6 OR6B1 ABCA13 AQP9 ARR3 LY6G6D MKRN3 GOLGA6A ADAM7 NPFFR1 PKDREJ KCNF1 SLC11A1 CLEC4E UBQLNL POF1B TBC1D28 DNAJC22 CEACAM16 KRT17 SPATA31E1 DCAF12L2
TTBK1 TMEM132D CH25H CERS3 CTAGE15 CLEC4G POU2AF1 LGALS12 HPCA SLN TM4SF19 PPP1R27 VMO1 GOLGA8K GCNT3 MZB1 DLGAP4 PHOX2A VAV1 DEFA5 PCDHGA4 PCDHGA2 FOXE3 PDC RASGRP3
KLK15 SFRP4 CHRNA6 TBX1 LY96 RBM24 PHOSPHO1 NLRP3 TEX36 DAZAP2 SNTN SSX1 TGM1 TMPRSS13 SLITRK1 LOXL4 PLGLB1 CCDC166 GPD1 GPRC5D PIERCE2 MIXL1 SULT1A3 LRRC3 NELFCD
HMGN1 SSH3 SGPL1 KCNJ11 HMMR TFPT RPS2 RPL7A PQBP1 MTBP DGKE COL14A1 PALS2 TMED10 TMEM131L CYP3A43 SP2 SEMA4G TIMM21 SLC25A3 PIKFYVE BBS10 IL40 PRDX6 CCT6A
MVB12A TMBIM4 RPL18 GPN1 CENPO HMGB1 H1-10 ANKRD13C GSPT2 TBCD PRKRA CKS1B CRB2 ECHS1 PRELID1 SSBP1 CDH23 NUP155 PTCD2 CREBZF ZER1 EIF2S2 ATP5PO CAPS2 CBS
MFAP4 LDHA MFN2 CDK5 SH2D5 NEDD8 FUCA2 STBD1 SEC61B RPS3 RPS6KL1 HLA-G TAMALIN SPACA9 SNIP1 CTDNEP1 SLC5A12 LIPT2 ANAPC10 TSLIG1 DEGS1 NT5DC3 CDC42 BOK INO80E
CNTROB MRPL39 HMX2 WDR54 GSTO2 PEX1 GHDC BRD3 FNTB FGF1 CCNG2 RPP25L EIF4A1 CUEDC2 AURKAIP1 CLPTM1L TIMM8A RBM4B B4GALT5 ZDHHC24 NUTM2G LMTK2 HPS1 CCDC59 PLXNB2
GIPC2 SOD2 TSEN2 RNF6 TMPRSS2 CD40

Decreased expression (143):
- TSNAXIP1 (translin associated factor X interacting protein 1)
- CYP4X1 (cytochrome P450 family 4 subfamily X member 1)
- BTBD8 (BTB domain containing 8)
- BCL6B (BCL6B transcription repressor)
- KLK13 (kallikrein related peptidase 13)
- CFAP54 (cilia and flagella associated protein 54)
- DPY19L2 (dpy-19 like 2)
- SEH1L (SEH1 like nucleoporin)
- GAB1 (GRB2 associated binding protein 1)
- FHIP2B (FHF complex subunit HOOK interacting protein 2B)
- IFT70A (intraflagellar transport 70A)
- LRRC26 (leucine rich repeat containing 26)
- C19orf85 (chromosome 19 open reading frame 85)
- SLC5A5 (solute carrier family 5 member 5)
- H2BC13 (H2B clustered histone 13)
- CA4 (carbonic anhydrase 4)
- CIART (circadian associated repressor of transcription)
- IPCEF1 (interaction protein for cytohesin exchange factors 1)
- HTR1A (5-hydroxytryptamine receptor 1A)
- ACRV1 (acrosomal vesicle protein 1)
- ELF1 (E74 like ETS transcription factor 1)
- RASD2 (RASD family member 2)
- SPAG4 (sperm associated antigen 4)
- ALDH1A1 (aldehyde dehydrogenase 1 family member A1)
- PRDM6 (PR/SET domain 6)
- SGK2 (serum/glucocorticoid regulated kinase 2)
- SLC5A4 (solute carrier family 5 member 4)
- RAB36 (RAB36, member RAS oncogene family)
- LRRC38 (leucine rich repeat containing 38)
- TRPA1 (transient receptor potential cation channel subfamily A member 1)
- C1orf146 (chromosome 1 open reading frame 146)
- LOC114841035 (uncharacterized LOC114841035)
- OAS3 (2'-5'-oligoadenylate synthetase 3)
- RGL4 (ral guanine nucleotide dissociation stimulator like 4)
- NCCRP1 (NCCRP1, F-box associated domain containing)
- TUBB1 (tubulin beta 1 class VI)
- OASL (2'-5'-oligoadenylate synthetase like)
- MRPL53 (mitochondrial ribosomal protein L53)
- SLC10A4 (solute carrier family 10 member 4)
- CD48 (CD48 molecule)
- SCIN (scinderin)
- B3GNT3 (UDP-GlcNAc:betaGal beta-1,3-N-acetylglucosaminyltransferase 3)
- MSX1 (msh homeobox 1)
- TEX35 (testis expressed 35)
- ANO3 (anoctamin 3)
- H3-7 (H3.7 histone (putative))
- BCL2L15 (BCL2 like 15)
- YPEL4 (yippee like 4)
- OCA2 (OCA2 melanosomal transmembrane protein)
- PCDHGA8 (protocadherin gamma subfamily A, 8)
- JSRP1 (junctional sarcoplasmic reticulum protein 1)
- KLHL41 (kelch like family member 41)
- SMKR1 (small lysine rich protein 1)
- CSGALNACT1 (chondroitin sulfate N-acetylgalactosaminyltransferase 1)
- IL12A (interleukin 12A)
- CBFA2T3 (CBFA2/RUNX1 partner transcriptional co-repressor 3)
- APOBEC3H (apolipoprotein B mRNA editing enzyme catalytic subunit 3H)
- YES1 (YES proto-oncogene 1, Src family tyrosine kinase)
- SLC2A4 (solute carrier family 2 member 4)
- ELP5 (elongator acetyltransferase complex subunit 5)
- TRAM2 (translocation associated membrane protein 2)
- TMEM106C (transmembrane protein 106C)
- CDCA8 (cell division cycle associated 8)
- ABHD2 (abhydrolase domain containing 2, acylglycerol lipase)
- SHB (SH2 domain containing adaptor protein B)
- CORO1B (coronin 1B)
- VIL1 (villin 1)
- AKTIP (AKT interacting protein)
- UTP20 (UTP20 small subunit processome component)
- CUX1 (cut like homeobox 1)
- TMEM41B (transmembrane protein 41B)
- TTC6 (tetratricopeptide repeat domain 6)
- TUNAR (transmembrane neural differentiation associated intracellular calcium regulator)
- ACTG2 (actin gamma 2, smooth muscle)
- DNAI3 (dynein axonemal intermediate chain 3)
- KLHL17 (kelch like family member 17)
- ITLN2 (intelectin 2)
- IFI6 (interferon alpha inducible protein 6)
- MSR1 (macrophage scavenger receptor 1)
- CDK15 (cyclin dependent kinase 15)
- RUMY4 (RUMY family member 4)
- MYLK3 (myosin light chain kinase 3)
- ADCY7 (adenylate cyclase 7)
- SNX9 (sorting nexin 9)
- SOX5 (SRY-box transcription factor 5)
- MCU (mitochondrial calcium uniporter)
- BATF3 (basic leucine zipper ATF-like transcription factor 3)
- C22orf15 (chromosome 22 open reading frame 15)
- IGSF3 (immunoglobulin superfamily member 3)
- COPE (coat protein complex I subunit epsilon)
- YTHDF1 (YTH N6-methyladenosine RNA binding protein F1)
- GRM4 (glutamate metabotropic receptor 4)
- CCDC172 (coiled-coil domain containing 172)
- FEZF1 (FEZ family zinc finger 1)
- NTM (neurotrimin)
- ABAT (4-aminobutyrate aminotransferase)
- TRPC1 (transient receptor potential cation channel subfamily C member 1)
- H2BC10 (H2B clustered histone 10)
- MUL1 (mitochondrial E3 ubiquitin protein ligase 1)
- TRAF1 (TNF receptor associated factor 1)
- CRTC1 (CREB regulated transcription coactivator 1)
- CCNJL (cyclin J like)
- TFDP2 (transcription factor Dp-2)
- MFNG (MFNG O-fucosylpeptide 3-beta-N-acetylglucosaminyltransferase)
- H3C8 (H3 clustered histone 8)
- KNOP1 (lysine rich nucleolar protein 1)
- TBC1D2 (TBC1 domain family member 2)
- GPX7 (glutathione peroxidase 7)
- UBXN2B (UBX domain protein 2B)
- CHPF (chondroitin polymerizing factor)
- NALCN (sodium leak channel, non-selective)
- CCM2L (CCM2 like scaffold protein)
- MIER2 (MIER family member 2)
- MTM1 (myotubularin 1)
- GNG10 (G protein subunit gamma 10)
- SMARCC1 (SWI/SNF related BAF chromatin remodeling complex subunit C1)
- BGN (biglycan)
- TGOLN2 (trans-golgi network protein 2)
- CEP57L1 (centrosomal protein 57 like 1)
- EPN1 (epsin 1)
- INTS1 (integrator complex subunit 1)
- RNFT2 (ring finger protein, transmembrane 2)
- ATP2C1 (ATPase secretory pathway Ca2+ transporting 1)
- ZNF597 (zinc finger protein 597)
- CSAD (cysteine sulfinic acid decarboxylase)
- CASP3 (caspase 3)
- SLIT3 (slit guidance ligand 3)
- PRKX (protein kinase cAMP-dependent X-linked catalytic subunit)
- STYXL1 (serine/threonine/tyrosine interacting like 1)
- IGBP1 (immunoglobulin binding protein 1)
- PBX4 (PBX homeobox 4)
- KDM1A (lysine demethylase 1A)
- TOGARAM1 (TOG array regulator of axonemal microtubules 1)
- FBXW10B (F-box and WD repeat domain containing 10B)
- RFX5 (regulatory factor X5)
- RHBDF1 (rhomboid 5 homolog 1)
- DCDC2 (doublecortin domain containing 2)
- RUSC2 (RUN and SH3 domain containing 2)
- GPR141 (G protein-coupled receptor 141)
- SEMA3A (semaphorin 3A)
- SBNO2 (strawberry notch homolog 2)
- NXN (nucleoredoxin)
- KLC3 (kinesin light chain 3)

Gene list: ZIM3
zinc finger, imprinted 3.  (NCBI Entrez Gene Database, 114026)
